Organism: Homo sapiens
Source: Enrichr library Table Mining of CRISPR Studies
Set type: hits from tables of published CRISPR screens

Genes (14):
- CYP3A4 (cytochrome P450 family 3 subfamily A member 4)
- FOXA2 (forkhead box A2)
- APOC3 (apolipoprotein C3)
- APOA1 (apolipoprotein A1)
- SERPINA1 (serpin family A member 1)
- PCSK9 (proprotein convertase subtilisin/kexin type 9)
- HMGCR (3-hydroxy-3-methylglutaryl-CoA reductase)
- GATA4 (GATA binding protein 4)
- SREBF2 (sterol regulatory element binding transcription factor 2)
- CYP2A6 (cytochrome P450 family 2 subfamily A member 6)
- APOE (apolipoprotein E)
- CYP2D6 (cytochrome P450 family 2 subfamily D member 6 (gene/pseudogene))
- APOB (apolipoprotein B)
- SOX2 (SRY-box transcription factor 2)

Set: Rt study qpcr pcr primers, PMC6664765 (Table2)
Study: PMC6664765
